Organism: Homo sapiens
Source: Enrichr library LINCS L1000 Chem Pert
Set type: genes differentially expressed after treatment with a drug or compound
Resource: https://clue.io/

Up-regulated or higher (74):
- ALDH3A1 (aldehyde dehydrogenase 3 family member A1)
- CCR9 (C-C motif chemokine receptor 9)
- C12orf43 (chromosome 12 open reading frame 43)
- AKT3 (AKT serine/threonine kinase 3)
- ALOX5AP (arachidonate 5-lipoxygenase activating protein)
- NR0B2 (nuclear receptor subfamily 0 group B member 2)
- IGHM (immunoglobulin heavy constant mu)
- NR0B1 (nuclear receptor subfamily 0 group B member 1)
- DTL (denticleless E3 ubiquitin protein ligase adapter)
- BHLHE40 (basic helix-loop-helix family member e40)
- PRAF2 (PRA1 domain family member 2)
- NR3C1 (nuclear receptor subfamily 3 group C member 1)
- RBM6 (RNA binding motif protein 6)
- CTF1 (cardiotrophin 1)
- P4HA2 (prolyl 4-hydroxylase subunit alpha 2)
- CLASP2 (cytoplasmic linker associated protein 2)
- OSGIN1 (oxidative stress induced growth inhibitor 1)
- NUP214 (nucleoporin 214)
- GYS1 (glycogen synthase 1)
- ANKRD12 (ankyrin repeat domain 12)
- PMAIP1 (phorbol-12-myristate-13-acetate-induced protein 1)
- IL16 (interleukin 16)
- BHMT2 (betaine--homocysteine S-methyltransferase 2)
- ALG12 (ALG12 alpha-1,6-mannosyltransferase)
- TAF1A (TATA-box binding protein associated factor, RNA polymerase I subunit A)
- CCHCR1 (coiled-coil alpha-helical rod protein 1)
- RAD50 (RAD50 double strand break repair protein)
- LINC01565 (long independently transcribed non-coding RNA 1565)
- ALDOB (aldolase, fructose-bisphosphate B)
- CA4 (carbonic anhydrase 4)
- PMM2 (phosphomannomutase 2)
- IL13RA1 (interleukin 13 receptor subunit alpha 1)
- COBL (cordon-bleu WH2 repeat protein)
- APOE (apolipoprotein E)
- GBX2 (gastrulation brain homeobox 2)
- AMACR (alpha-methylacyl-CoA racemase)
- CLN3 (CLN3 lysosomal/endosomal transmembrane protein, battenin)
- PPP2R5B (protein phosphatase 2 regulatory subunit B'beta)
- CGGBP1 (CGG triplet repeat binding protein 1)
- KAZALD1 (Kazal type serine peptidase inhibitor domain 1)
- ZNF148 (zinc finger protein 148)
- DCAF6 (DDB1 and CUL4 associated factor 6)
- ESR1 (estrogen receptor 1)
- IL17RC (interleukin 17 receptor C)
- FRS2 (fibroblast growth factor receptor substrate 2)
- FUT1 (fucosyltransferase 1 (H blood group))
- CD81 (CD81 molecule)
- SOS2 (SOS Ras/Rho guanine nucleotide exchange factor 2)
- ADM (adrenomedullin)
- CYLD (CYLD lysine 63 deubiquitinase)
- CNTNAP2 (contactin associated protein 2)
- ARID4B (AT-rich interaction domain 4B)
- HCN2 (hyperpolarization activated cyclic nucleotide gated potassium and sodium channel 2)
- MVP (major vault protein)
- APOB (apolipoprotein B)
- POLD4 (DNA polymerase delta 4, accessory subunit)
- CACNA1I (calcium voltage-gated channel subunit alpha1 I)
- KRT4 (keratin 4)
- ACAD8 (acyl-CoA dehydrogenase family member 8)
- PLEKHH3 (pleckstrin homology, MyTH4 and FERM domain containing H3)
- LEPR (leptin receptor)
- SYNGR3 (synaptogyrin 3)
- ABCA1 (ATP binding cassette subfamily A member 1)
- CD40 (CD40 molecule)
- ANK1 (ankyrin 1)
- HDAC6 (histone deacetylase 6)
- CD209 (CD209 molecule)
- HSPH1 (heat shock protein family H (Hsp110) member 1)
- LCN2 (lipocalin 2)
- EP300 (EP300 lysine acetyltransferase)
- DPYSL3 (dihydropyrimidinase like 3)
- H2AC11 (H2A clustered histone 11)
- ERGIC3 (ERGIC and golgi 3)
- AFF1 (ALF transcription elongation factor 1)

Down-regulated or lower (68):
AFF3, DNPH1, NRG1, THAP11, AP3D1, DLGAP1, ADRA2B, CHD7, AMACR, DNAH17, DRAP1, SUGCT, HFE, BBIP1, ETV6, CLTA, CCNC, CBFA2T2, CENPC, TJP1, CHL1, CA12, EXOC7, DDX28, CHML,
XBP1, CYP2A6, BUB1, WDR83OS, COX7C, DSCR4, CUL9, DCK, OXCT1, OGFRL1, TIMM17B, AKR1C1, FDFT1, MFNG, EIF3M, TSKU, DPY19L2P2, AKT1, KNOP1, GM2A, CLEC16A, MNAT1, COPZ2, YJU2, GMNN,
DHRS2, CDC27, CFHR4, GYG2, EXT2, REX1BD, LRRC41, SSBP2, BCLAF1, NET1, CPNE3, NUP133, NOTCH1, CMPK1, CPS1, ARHGAP28, CD86, CDC42BPA

Gene list: CPC006 HA1E 24H-7b-cis-10.0
